Organism: Mus musculus
Source: Enrichr library HDSigDB Mouse 2021
Set type: gene signatures collected for Huntington's disease research
Resource: https://www.hdinhd.org/

Genes (27):
Ddx6, Mc2r, Sst, Malat1, Ppargc1a, Cwc22rt1, Slc2a1, F2r, Akap9, Naa15, Prpf4b, Hnrnpu, Hoxb2, Fmod, Slc13a3, Ergic1, Syp, Wnk1, Ago2, Htr2c, Ssr1, Igfbp5, Syne1, Aif1l, Kdm5a,
Nfya, Fut9

Gene set: Expression In Cerebellum Of 4 Wk SCA1 Spinocerebellar Ataxia 1 Mice GSE2867
Study: GSE2867
